# Diverse Functionally Pumilio Proteins GSE95412 1

Organism: Homo sapiens
Source: Enrichr library RNAseq Automatic GEO Signatures Human
Set type: genes differentially expressed between conditions of a GEO RNA-seq study

Up-regulated or higher (250):
PDHX, PTPRJ, GRIK3, LRP4, KIF21A, PCDH20, CCDC12, IMPACT, KDR, MKNK2, SCUBE3, HHEX, HERC2P2, LGR5, EPHA3, DCK, UNC5D, DAGLA, TRAPPC10, ICAM5, L1CAM, SCAPER, NRP1, RECK, FGFR3,
EDEM3, LYPD6, ZMYND19, CD55, ITPR1, HSPE1, MALT1, VLDLR, MYRF, GREB1, PCDH19, MTMR12, SLBP, TSPAN2, PRKCD, ATRN, SERPINE2, ADAMTS3, PCNA, ARHGAP23, PCSK5, UBA2, GRHL1, LGR4, CCNG2,
EDA, STAG3L5P, ERLEC1, SMIM11, EBF2, LSM8, MOSPD2, PTPRK, NPTN, ISCU, FMNL2, RIC1, HS3ST3B1, PDE1B, SEMA3F, LPL, SLF2, SDHA, DCBLD2, ADM, JAG1, ARL6IP1, GTPBP2, ATP1B1, PNRC2,
PDZRN3, GNL3, CDHR1, LAMC3, CA2, MAN1A1, DACT3, BTG2, TOMM6, DOCK9, TBC1D10C, PSMG2, FGD4, PGM2L1, NCSTN, APCDD1, LRP5, CRISPLD1, FBN2, SLC71A1, SLC16A9, CHUK, PIKFYVE, ANKRD33B, PANK3,
CCKBR, SKI, MTM1, EML1, LONRF1, SHISA2, ZFAND5, USP32, ARFGEF2, MND1, UNC50, TBC1D14, ADAMTS9, DOCK10, SEMA3D, SLC4A7, RAB3GAP2, ADGRG6, STXBP3, GABRQ, CCN3, ARHGEF11, MED4, ARL8A, LRP6,
SELENOP, ARHGEF10L, COL21A1, SORT1, VAV3, ANKRD19P, HEY1, SNAP91, H2AC18, SLC7A11, ZNF706, GCLC, HSPA12A, ARRDC4, CREB3L1, SLC6A15, LRP2, GDF7, COG3, RRM2B, C6orf136, LARGE2, ELAVL2, SLC25A12, CD24,
FAM107B, CALM2, ABAT, POLR2F, TSC22D1, SBNO2, WNT11, AGA, PLAT, SNX9, NOTCH3, IRX3, ITGAX, PCDH17, CITED1, DGKK, GUCY1B1, SLIT2, ZHX1, ATP13A3, DNER, GALNT7, DLAT, HP1BP3, RET,
GBGT1, IARS2, EHBP1L1, FAXC, FGFR2, CRLF1, NECAB1, PSMG4, FZD8, CCNA1, CACNA1H, ISCA2, MEGF9, PPP1R9B, CCDC85A, STARD8, GPCPD1, CEP76, NUDT4B, ATP1A3, ADAMTS5, GOLIM4, OTULINL, NGFR, CNTN4,
SEL1L, NUDT4P2, HMGXB4, ANO4, SUSD1, PNRC1, TXNDC11, BCL2L11, MGAT4A, WWC3, NOVA2, MCAM, GNAI1, ARFGEF1, ALDH1A3, EIF4ENIF1, HS6ST2, LTBP1, CDYL2, RAPGEF5, PTPRB, PSD3, HSPA13, RGS5, RAB14,
CDK7, IFNGR2, PITPNM1, FLRT1, DAAM1, DEK, NBEAL1, BICDL1, LEFTY2, NECTIN4, LRRK2, H1-2, SMPDL3A, ADCYAP1, EBF1, FREM2, MAP4K3, SYVN1, SBF2, CPXM1, TGFBR2, MMP17, ONECUT3, SCYL1, CKS2

Down-regulated or lower (250):
AC241585.1, ACAA2, ACTR1A, AGBL5, AGFG1, AGPAT3, AHCYL1, AKR7A2, AP2B1, APH1B, APPBP2, ARHGAP31, ASTN1, ATL3, ATP6V1E2, BAZ2A, BCL2, BIRC5, C1orf21, C2CD2, CACNG4, CALCOCO1, CAP2, CCDC25, CCDC50,
CCND1, CCNT1, CCT7, CD109, CDC23, CDC26, CECR2, CEP19, CEP89, CFDP1, CHPT1, CLASP1, CLTA, COPS3, CREBL2, CRNKL1, CSDE1, CSNK2A2, CTC-435M10.3, CTDNEP1, CTXN1, CUX1, CYBRD1, DCP1A, DCPS,
DDOST, DDX31, DHX32, DOCK7, DPYSL3, DTX3L, DUSP6, EDEM2, EI24, EIF3F, ELAVL1, ELOVL6, ERLIN1, ETV1, ETV4, ETV5, EXOC4, FAF1, FAM217B, FAM89A, FARP1, FBXO36, FBXO9, FHL1, FIG4,
FLOT2, FOXN3, FOXO4, G6PC3, GATB, GDI2, GINS2, GLO1, GNG12, GNL1, GOLGA7, GPNMB, HADH, HDAC8, HLCS, HMX3, HOXA10, HS1BP3, HSPA2, HSPA4, IFI35, IL6R, INSIG1, ISY1-RAB43, ITIH3,
JADE2, JARID2, KDM4A, KIAA1191, KIF4A, KIFAP3, KRT8, KRT80, LCP1, LRRC23, LRRC57, MAML1, MAP2K6, MBP, MECP2, MED27, MGAT5, MMP24OS, MNAT1, MOXD1, MPDU1, MPZL3, MRFAP1L1, MRPL40, MSI2,
MSN, MSRB3, MTCH2, MYH9, MYL12A, MYO5A, NDRG3, NDUFS2, NFE2L1, NIPAL2, NOSTRIN, NT5C2, NUAK1, NUDT3, NUP188, NUTF2, OPN3, PAK1, PAMR1, PANK1, PAQR8, PARP16, PATJ, PCGF3, PCNX1,
PDSS2, PITPNC1, PKD2, PKDREJ, PKM, PPIL1, PPIP5K1, PPP2R2A, PREP, PRKAR2A, PRMT6, PSEN1, PSMC5, PSMD1, PSMD11, PSMD8, PUM1, PUM2, RAB29, RAB3GAP1, RASEF, RASSF3, RBFOX2, RBMS2, RFLNB,
RNF26, RP11-667F9.1, RP3-403A15.5, RP4-734P14.4, RPL7L1, RRM1, RRP36, RTN3, S1PR3, SAAL1, SAE1, SAMHD1, SCFD2, SERTAD2, SGCB, SH3GL1, SH3RF1, SHC3, SKA1, SLC2A3, SLC46A3, SLC9B2, SMAD3, SMARCD1, SOCS5,
SPOP, SPRY4, SPTLC2, SRD5A3, SRP14, SSH2, ST3GAL3, STAMBP, STAMBPL1, STAT1, SUMF2, SYT11, SYTL5, SZRD1, TAGLN, TEAD2, TFDP2, TLNRD1, TMCC2, TMEM117, TNIK, TPM3, TRAPPC9, TRIL, TRIM25,
TSPYL1, TTC3, TUBA1B, TULP4, TXNDC12, UBASH3B, UBE2QL1, USP40, VANGL1, VAPB, VGLL4, VPS26A, WDFY2, WDR1, WWP2, ZCCHC3, ZFYVE9, ZNF275, ZNF599, ZNF618, ZNF658, ZNF71, ZNF853, ZRANB1, ZW10

Study: GSE95412
